Set: Osthol
Species: Homo sapiens
Database: Enrichr library LINCS L1000 Chem Pert Consensus Sigs
Set type: genes differentially expressed after treatment with a drug or compound
Resource: https://maayanlab.cloud/sigcom-lincs/#/Download

Up-regulated or higher (249):
A2M, ABCG2, ACD, ACOT13, ACOX2, ACSL5, ADAT1, ADGRG1, ADIRF, AEBP1, AGR2, AHNAK2, AKT3, ALDH5A1, ALDOB, AMMECR1, ANG, ANO1, ANXA10, APOC2, APOL1, AQP3, AREG, ARG2, ATF3,
BACE2, BASP1, BCHE, BHLHE41, BNIP3, BRD7, C3, CA12, CARMIL1, CAST, CCL20, CCL21, CCL5, CCN2, CCNA2, CD200, CDC20, CDH17, CDKN2C, CENPX, CES1, CFH, CHD4, CIAO3, CLC,
CLIC2, CLIP2, CLU, CNOT7, COBL, COL14A1, COL7A1, CPS1, CRELD2, CRYAB, CSRP2, CXADR, CXCL1, CXCL14, CXCL2, CXCL3, CXCL5, CXCL8, CYP27B1, CYP3A5, CYP4F12, DACH1, DAXX, DCUN1D4, DDX21,
DIO2, DNM1L, DPEP1, DPYD, DYRK3, EFEMP1, EFNA1, EHD3, EHF, ELF5, ERGIC3, EXT2, F3, FABP4, FABP7, FBXL12, FCGBP, FERMT1, FGFR3, FSD1, FUT9, FXYD3, FZD10, GAS1, GC,
GNA15, GPRC5A, GPX2, GREM1, HEBP1, HOPX, HOXA5, HSD17B2, HSD17B4, HSP90AA1, ID1, ID4, IGF2BP3, IGFBP6, IGLL1, IK, IL7R, INA, INAVA, INSR, IRS2, ISLR, ITGA6, ITPR1, KCNN4,
KDM5A, KIF20A, KLF5, KRT1, KRT15, KRT20, KRT7, LCN2, LMO4, LPL, LRP4, LTBP2, MAFF, MAN1C1, MAOB, MAP3K5, MATN2, MBOAT2, MELK, MID1, MSLN, MUC13, MYH10, NAP1L3, NASP,
NBEA, NCAPD2, NDRG1, NELL2, NFE2L3, NFIB, NID1, NME1, NVL, PARP2, PBX3, PCCB, PCK1, PCOLCE2, PDE4D, PDGFRL, PDLIM3, PER2, PERP, PIP5K1B, PIR, PKP1, PLA2G2A, PLA2G4A, PLEK2,
PLP2, PNMA2, PODXL, POGLUT1, PPL, PRDX4, PRG2, PSCA, PSD3, PSMD4, PTHLH, PTK6, PTPRZ1, PTTG1, RAB21, RALBP1, RAPGEF2, RCAN1, RCN1, REG1A, REG1B, RGS16, RNF128, RNF167, RPA2,
RPA3, RPS26, S100A7, S100A8, S100A9, S100P, SCRG1, SDC1, SDC2, SERPINB5, SIK1, SLC2A1, SLC30A1, SLC39A14, SLC39A8, SLPI, SMC1A, SORBS1, SPINK1, SPRED2, SPRR1B, SRGN, SSBP2, TCEAL2, TESC,
TFF1, TFR2, TJP2, TM4SF4, TMEM100, TMEM45A, TMSB15A, TOX3, TP63, TPGS2, TRIM2, TRIM29, TSHR, TSPAN3, UBL5, USP9X, UTP14A, VEGFA, VIM, VNN1, WDR7, WEE1, WNT2, XPO7

Down-regulated or lower (245):
ABCC5 ACSL1 ACTB ADA2 ADAM9 ADI1 AMDHD2 AMIGO2 ANXA3 ARMCX1 ASNS ATP5F1E AURKB AUTS2 BCAM C2CD2 CADM1 CALR CAPN2 CAPNS1 CASP2 CASP8 CBX6 CCDC92 CCN3
CD46 CD69 CDKN1B CDKN2A CHFR CITED2 CLEC10A CLEC4A CLEC7A COL18A1 COL2A1 COL6A2 COTL1 CPB1 CTSA CTSH CTSZ DAAM2 DAZAP1 DBN1 DENND4B DHCR24 DHCR7 DHRS2 DLK1
DNAJA3 DSE EEF1A2 EFR3A EGR1 EIF1AY EIF5A ELANE EMP1 EMP3 EPHA4 EPHX1 ETFB EXT1 FADS3 FGF13 FGFR1 FKBP1A FMO3 FOXF1 FUCA1 G0S2 GADD45A GALNT10 GALNT6
GATA6 GDI1 GLS GNA11 GNAS GPNMB GPR37 GRAMD4 GRK2 GSN GYG1 HBB HERPUD1 HLA-B HLA-C HOOK2 HOXB6 HOXC10 HOXC6 HS3ST2 HS3ST3A1 HSPA1A IDI1 IFI27 IFI44
IFI44L IFI6 IFIT1 IFITM1 IFITM2 IFITM3 IGFBP4 IKBKG IL10RA IL13RA1 IL1R2 INSIG1 IRF9 ISG15 KAZN KDM5D KIF1A KLF2 LEF1 LEFTY1 LGMN LSM5 LSP1 LSR LY6E
LYZ MARCKSL1 MB MBOAT7 MGAT4A MICAL2 MICB MICU2 MID1IP1 MINK1 MMP1 MOAP1 MRPS30 MSMO1 MT1E MTA1 MX1 MYD88 MYH9 MYO1D MYO6 NADK NAV3 NOTCH2NLA NPC1
NPC2 NPIPB3 NPTX2 NPY NR1H2 NR2F2 NRP1 NSDHL NUSAP1 P2RY14 P4HTM PAFAH1B1 PARP12 PDE4DIP PFN2 PGAM1 PGGHG PHF11 PIEZO1 PKM PLEKHF2 PLK2 PNKP PRAME PTP4A3
PVALB QPCT QPRT RAB8A RBM3 RBP1 REPIN1 RGS3 RHOB RHOBTB3 RIPOR2 RNASE1 RNASET2 RNPS1 RPS4Y1 RRAGD S100A10 SCARB1 SCD SEMA4C SERINC5 SGCG SGK1 SIGLEC1 SIX1
SLC16A6 SLC25A1 SLC46A3 SLC7A8 SLC9D1 SNCA SNX7 SOX11 SQLE SREBF1 SST STAT1 STC2 STK39 SVIL SYCP2 TGFB1 TGFBI TIMP1 TIPARP TMEM259 TNFSF10 TNS3 TPSAB1 TPSB2
TRIB2 TRIM22 TRIO TXNDC9 U2AF2 UBE2M UCP2 UQCRFS1 USP13 VCAM1 VTCN1 WNT5B WSB2 YTHDF1 YWHAE ZDHHC7 ZIC1 ZMAT3 ZNF512B ZNF587
